CPC006 MCF7 6H-BRD-K41859756-10.0
Homo sapiens, Enrichr library LINCS L1000 Chem Pert

Set type: genes differentially expressed after treatment with a drug or compound
Resource: https://clue.io/

Up-regulated or higher (117):
ABCC2, POLE2, EPN2, ADAM18, DIO3, CHMP1B, APOL5, TRIM2, FSCN1, OSER1, AKR1C2, GAS1, GDI2, CIB2, ADH5, RITA1, PRKAG2, C1orf56, PLS1, CFAP410, CCDC144A, PTGDR, MELK, CD40, CBLL1,
SSBP2, APOL3, FOXE1, FOXF1, ATP11B, HBEGF, ESR1, COQ8B, GULP1, EPAS1, CPA2, DPM2, HNRNPA3, COL4A3, RALBP1, CDC14A, CRTAP, EFNB1, TRMO, HEPH, HDAC1, CFH, FABP1, CFLAR, DGLUCY,
MAPKAPK5-AS1, ACLY, COQ8A, COLGALT2, HBB, IARS1, ATG4B, EZH1, DNMT3L, GRM4, IDH2, EIF3M, CERS6, GYG1, MIIP, ZNF586, DNAJC6, GCFC2, C5, NREP, CDHR1, ENSA, GADD45A, GID8, TMEM39B,
CREB1, YJU2, FRS3, PTK2B, ENTPD1, CORIN, CHST5, ERLIN1, HCRTR2, GPRASP1, CNTN1, IGHM, FDFT1, RPA2, ADAM10, BBLN, FGA, ACP2, CCL25, EDA, ACP1, GNAQ, CASP8, ASRGL1, LOXL1,
HERC6, JUN, TPM1, ATXN7L1, CZIB, ACTN2, CDKL1, ADCYAP1, HSPH1, FCAR, STIMATE, DICER1, PDLIM1, VWA7, HSP90B1, ECD, BUB1

Down-regulated or lower (27):
CPN2, AHCYL2, ERLIN1, DDX27, ZSCAN2, DPT, MTCL1, IL1R1, NR4A3, NOSIP, TMEM97, DYRK1B, TMCO1, CXCR5, IL27RA, ERAP1, PRAMEF12, ATP6V1D, ZSCAN18, ATP9A, CHRNA5, AMDHD2, ARID5B, PRAMEF11, SMNDC1,
CPNE3, PTPN21
